Gene list: KRAS-2B
Species: Homo sapiens
Database: Enrichr library LINCS L1000 CRISPR KO Consensus Sigs
Set type: genes differentially expressed after knockdown, knockout, mutation or overexpression of the named gene
Resource: https://maayanlab.cloud/sigcom-lincs/#/Download

Up-regulated or higher (245):
ACAT2, ACSM3, ADCY2, ADD2, ADD3, AEBP1, AGPAT1, AGRN, AMOTL2, ANGPTL2, ANO3, ANXA4, AP2A2, APOLD1, ARG2, ARHGAP29, ARMCX2, ARPP19, ASS1, ATF3, ATXN10, AUTS2, BGN, BLNK, BNC2,
BRCA1, CA2, CAMSAP2, CASP10, CBS, CBX5, CCN1, CD44, CD81, CDC42EP3, CELSR1, CHAC1, CHMP4A, CHST15, CIT, CLIP2, CNPY3, COL6A1, CPA3, CPB1, CRYM, CSGALNACT1, CTBP2, CTNND1, CUX2,
CXCL14, CXCL9, CYP26A1, CYP4B1, DDAH1, DEGS1, DGCR8, DHCR24, DIAPH2, DNAJC12, DUOX2, EFNB3, EIF3L, EZR, FAM13A, FARP1, FASN, FBLN1, FGFR2, FKBP10, FLT1, FOXM1, FUT1, FXYD2, GABBR1,
GAS7, GATAD2A, GJA1, GLI3, GNMT, GPNMB, GPRC5B, GRB14, GSE1, GUSB, HBB, HNRNPA1, HNRNPH1, HNRNPH3, HSPA6, IARS2, ID1, IDO1, IFITM1, IFNAR1, INHBB, INTS1, ISYNA1, JCHAIN, JUND,
KAZN, KIAA0930, L1TD1, LDB2, LDOC1, LGALS2, LIN28A, LRRC15, LRRC17, LUM, LXN, MARCKSL1, MAZ, MBOAT7, MCM6, MOK, NANOG, NEFM, NEO1, NETO2, NFATC4, NID2, NMU, NNMT, NUAK1,
NUCB1, NUCKS1, NUDT3, NUPR1, NVL, OPHN1, PAK6, PALM, PAN2, PAX8, PCLO, PCOLCE, PDE4A, PDZK1IP1, PFKM, PGAP2, PGGHG, PGLS, PHC1, PLAAT4, PLEKHA5, PLEKHB2, PLIN2, PLK2, PLXNB2,
PLXNC1, PNPLA6, PPP1R16B, PPP1R7, PPP3CA, PRKAR2B, PRKCI, PRODH, PRSS8, PTK2B, PTPRK, PWWP3A, PXDC1, PXDN, RAB13, RAB17, RARRES2, RBM47, RCBTB2, REC8, RETREG1, RETREG2, RGL2, RGS5, RND3,
RNF144A, RRAS2, RRBP1, RUFY3, SDC1, SEMA3F, SH3BP4, SHMT2, SIRPA, SIRT3, SLC1A1, SLC22A1, SLC25A14, SLC38A2, SLC3A1, SLC4A2, SLC6A8, SLC7A5, SLC7A8, SNX13, SOX2, SPG11, SPG7, SPINT1, SRD5A1,
ST6GAL1, STC2, STK10, STUB1, SUPV3L1, TARDBP, TARP, TBC1D16, TCEA2, TCF4, TCF7L1, TEAD4, TGFB1, TGFB3, THBS2, THEMIS2, THY1, TLE1, TLN1, TMEM176B, TMSB15A, TPSAB1, TPSB2, TPST2, TSPAN4,
TTC39A, TUBA1A, TWIST1, VAT1, VNN1, WASF1, WDR13, WDTC1, WLS, ZBTB18, ZBTB20, ZDHHC4, ZFHX4, ZFP36L1, ZFPM2, ZNF217, ZNF331, ZNF423, ZSCAN18, ZSWIM8

Down-regulated or lower (249):
IKBKE, TGFBR3, AGT, ITGBL1, PPARG, UQCRC2, YIPF5, TNFAIP3, ASCL1, IFI27, MED6, SSBP2, MPHOSPH8, MNAT1, COG5, COQ8A, ARL6IP5, ARHGAP12, GRB2, HMOX1, DHRS2, SLC38A6, APOC2, PTPRM, CHI3L2,
ELANE, DMD, LPL, DNAJC6, STXBP6, CXCL8, DIO2, GDE1, CEP76, LAMC2, POLR3K, KRT17, ARPC5, ADH1B, CXCL13, B2M, KRT23, MAGEA1, IL6R, E2F2, DCLRE1C, CXCL5, COL21A1, FGF1, SERPINA3,
KLK6, RSL1D1, DSTN, SYNE2, SLC7A11, OLR1, CCL19, SERPINE2, PTGES, KRT7, COPA, MAGEA3, RPS6KA3, CYP1B1, ELL2, FABP4, AKR1C3, CLU, NNT, JUNB, GCLM, ATP5MG, S100A7, IKZF1, BUD23,
HIGD1A, EIF5, KCTD5, CNOT4, F5, PTX3, CES1, MSX1, PAM, CRK, ITM2A, PLAC8, NINJ2, ABHD4, MAL, LITAF, DRC9, SNAP25, TNC, SCRG1, G0S2, IL6, PHLDA1, GRAMD2B, SRSF1,
CEACAM1, CSTA, EAPP, CCR7, PGAM1, BCL2A1, PTGER4, SFRP4, SNAPC1, LGR5, MAOB, JPT1, GRIA2, RBM3, FABP7, NQO1, SPP1, RIOK3, SRSF7, POLE3, TGFBI, STK38L, SLC12A2, HNMT, TM4SF1,
TPM4, SGCB, STK17A, HSPA8, SELL, UCK2, TOX3, ZNF207, USP7, MMP12, SPTBN1, AMIGO2, ISG20, LAMA3, SERPINB5, RPP38, IL1B, OSMR, CNR1, MAGEA6, BCAT1, TRIM16, ATP5F1C, MRPS16, PPID,
CAVIN1, ANXA1, AKR1C2, BAG2, IL1A, ITGB4, TGFBR2, MYB, TXN, ACTB, NAT1, SLC26A2, KCNN4, SLC39A6, COL15A1, PRAME, PLOD2, GABPB1, IL17RB, CXCL3, PCOLCE2, S100B, C1R, PRL, ATP6V1B2,
CHST11, ODAM, PRDX1, C1S, SELENOT, NFKBIA, ME1, STAT3, FKBP14, HS3ST1, CEBPA, NRCAM, PIR, PEG3, NUP85, TMEM255A, DKK1, MAGEA12, MGST3, ZKSCAN1, CEMIP, PLA2G5, PITX1, ITGB1BP1, NT5E,
CXCL2, U2AF1, NPR3, SVIL, AKR1B10, COMT, AKR1C1, RHOA, CD59, CCL20, RBMS1, JMJD6, ARHGEF6, OXTR, RELB, PSMD11, MLLT11, SLC6A14, ME2, ITK, AGR2, KCTD12, CST3, MAPK13, MIA,
IFI44L, CPM, TMEM100, S100P, ATP5PD, TFF3, MCAM, ELF1, LMO4, FXYD3, C3, PLEKHB1, TRAF1, FDX1, PHF11, RHEB, CCNB1, PMP22, IFIT1, IFIT3, PBK, IGFBP2, STIMATE, TENT5A
